Ivabradine (hydrochloride)_AsPC-1
Homo sapiens, Harmonizome dataset Tahoe Therapeutics Tahoe 100M Perturbation Atlas

Ivabradine (hydrochloride) perturbation in AsPC-1 cell line (Tahoe Therapeutics)

Set type: drug perturbation
Association: gene-drug perturbation associations by differential expression of gene following drug perturbation
Measurement: gene expression by RNA-seq

Increased expression (100):
- AHNAK (AHNAK nucleoprotein)
- ERRFI1 (ERBB receptor feedback inhibitor 1)
- FLNB (filamin B)
- PLEC (plectin)
- GRB10 (growth factor receptor bound protein 10)
- MYL6 (myosin light chain 6)
- ABTB2 (ankyrin repeat and BTB domain containing 2)
- SMAD3 (SMAD family member 3)
- HSPA8 (heat shock protein family A (Hsp70) member 8)
- ZEB1 (zinc finger E-box binding homeobox 1)
- MYH9 (myosin heavy chain 9)
- NPM1 (nucleophosmin 1)
- LMTK2 (lemur tail kinase 2)
- MAP4K4 (mitogen-activated protein kinase kinase kinase kinase 4)
- SDC4 (syndecan 4)
- MBOAT2 (membrane bound glycerophospholipid O-acyltransferase 2)
- EEF1A1 (eukaryotic translation elongation factor 1 alpha 1)
- OGA (O-GlcNAcase)
- HSP90AB1 (heat shock protein 90 alpha family class B member 1)
- RPS2 (ribosomal protein S2)
- SLC20A1 (solute carrier family 20 member 1)
- PPP1R15A (protein phosphatase 1 regulatory subunit 15A)
- NPTN (neuroplastin)
- GLS2 (glutaminase 2)
- OSBPL3 (oxysterol binding protein like 3)
- TUFT1 (tuftelin 1)
- BHLHE40 (basic helix-loop-helix family member e40)
- PSD3 (pleckstrin and Sec7 domain containing 3)
- SEMA4B (semaphorin 4B)
- HNRNPU (heterogeneous nuclear ribonucleoprotein U)
- CORO1C (coronin 1C)
- APP (amyloid beta precursor protein)
- YWHAG (tyrosine 3-monooxygenase/tryptophan 5-monooxygenase activation protein gamma)
- ASAP2 (ArfGAP with SH3 domain, ankyrin repeat and PH domain 2)
- NEK7 (NIMA related kinase 7)
- DNAJC5 (DnaJ heat shock protein family (Hsp40) member C5)
- ITGB1 (integrin subunit beta 1)
- ITPR3 (inositol 1,4,5-trisphosphate receptor type 3)
- ITGA6 (integrin subunit alpha 6)
- B4GALT5 (beta-1,4-galactosyltransferase 5)
- NIBAN2 (niban apoptosis regulator 2)
- AFDN (afadin, adherens junction formation factor)
- PPP2R2A (protein phosphatase 2 regulatory subunit Balpha)
- SLC5A3 (solute carrier family 5 member 3)
- RALB (RAS like proto-oncogene B)
- SYNCRIP (synaptotagmin binding cytoplasmic RNA interacting protein)
- RASA3 (RAS p21 protein activator 3)
- BCL9L (BCL9 like)
- IPO7 (importin 7)
- YAP1 (Yes1 associated transcriptional regulator)
- ANKRD11 (ankyrin repeat domain 11)
- RPL4 (ribosomal protein L4)
- RSRC2 (arginine and serine rich coiled-coil 2)
- HNRNPA2B1 (heterogeneous nuclear ribonucleoprotein A2/B1)
- CDHR2 (cadherin related family member 2)
- BZW1 (basic leucine zipper and W2 domains 1)
- PTK2B (protein tyrosine kinase 2 beta)
- CAPRIN2 (caprin family member 2)
- DSPP (dentin sialophosphoprotein)
- EIF4B (eukaryotic translation initiation factor 4B)
- DCBLD2 (discoidin, CUB and LCCL domain containing 2)
- FAM13A (family with sequence similarity 13 member A)
- RPS7 (ribosomal protein S7)
- RPL3 (ribosomal protein L3)
- CTNNB1 (catenin beta 1)
- RPS12 (ribosomal protein S12)
- FOXO1 (forkhead box O1)
- ABI1 (abl interactor 1)
- MNMIP1 (manchette microtubule inner protein 1)
- YBX1 (Y-box binding protein 1)
- CSNK1G3 (casein kinase 1 gamma 3)
- PTPRN2 (protein tyrosine phosphatase receptor type N2)
- SPOPL (speckle type BTB/POZ protein like)
- ATP2A2 (ATPase sarcoplasmic/endoplasmic reticulum Ca2+ transporting 2)
- AGFG1 (ArfGAP with FG repeats 1)
- OSBP2 (oxysterol binding protein 2)
- UACA (uveal autoantigen with coiled-coil domains and ankyrin repeats)
- HPCAL1 (hippocalcin like 1)
- PALM2AKAP2 (PALM2 and AKAP2 fusion)
- SPTBN1 (spectrin beta, non-erythrocytic 1)
- BCAP31 (B cell receptor associated protein 31)
- USP9X (ubiquitin specific peptidase 9 X-linked)
- DYRK1A (dual specificity tyrosine phosphorylation regulated kinase 1A)
- LUC7L3 (LUC7 like 3 pre-mRNA splicing factor)
- MCL1 (MCL1 apoptosis regulator, BCL2 family member)
- FMNL2 (formin like 2)
- ATP13A3 (ATPase 13A3)
- FGFR1 (fibroblast growth factor receptor 1)
- AHNAK2 (AHNAK nucleoprotein 2)
- NAMPT (nicotinamide phosphoribosyltransferase)
- HAPSTR1 (HUWE1 associated protein modifying stress responses)
- GPX4 (glutathione peroxidase 4)
- CAB39 (calcium binding protein 39)
- PUM2 (pumilio RNA binding family member 2)
- ANKRD10 (ankyrin repeat domain 10)
- FGD6 (FYVE, RhoGEF and PH domain containing 6)
- FTH1 (ferritin heavy chain 1)
- ADAM17 (ADAM metallopeptidase domain 17)
- SFPQ (splicing factor proline and glutamine rich)
- TRIO (trio Rho guanine nucleotide exchange factor)

Decreased expression (100):
GAPDH, IGFBP3, HMGA1, ARPC1A, F3, TMSB10, PABPC1, MUC17, CD55, VIM, EGFR, DHRS9, LDHA, ARPC1B, GPRC5A, EGR1, S100A10, TMBIM1, LAMA4, MXD1, TXNRD1, TPT1, UBC, RIOK3, SLC38A2,
EMP1, PGK1, LMO7, ITGA2, TAX1BP1, NDRG1, ERO1A, S100A6, RABGEF1, GREB1L, GFPT1, LY6E, SEC31A, PERP, HERC4, LPGAT1, GCC2, ANXA2, TRRAP, ARPC2, ARF4, TM4SF1, VDAC1, RPS6, PTMA,
PDXDC1, KRT19, POTEF, RPL35A, GOLGA4, S100A4, SMURF1, S100A11, UBE2H, MORF4L2, PFN1, WASF2, ARL6IP1, TAOK3, DSG2, NPSR1, RPL8, EIF1, SLC35F3, CEACAM6, SACK1A, CALU, CD2AP, TXNIP, AKAP9,
INPP4B, KLK10, MAP1LC3B, NBEAL1, FBXO11, THOC2, SERPINB1, CD59, EEF1G, P4HA1, IQGAP1, PITPNC1, SPDYA, ERC2, COPB1, PDE4D, ERBIN, APLP2, CEACAM5, BLZF1, PHLDA1, UBE2R2, KCMF1, RBPJ, RASAL2
